Gene list: DSCAML1
Species: Homo sapiens
Database: Harmonizome dataset LINCS L1000 CMAP CRISPR Knockout Consensus Signatures
Description: Down syndrome cell adhesion molecule like 1.  (NCBI Entrez Gene Database, 57453)
Link: https://ncbi.nlm.nih.gov/gene/57453
Set type: gene perturbation
Association: gene-gene associations by differential expression of gene A following perturbation of gene B
Measurement: gene expression by L1000 assay

Increased expression (250):
DNAJA3 AKR1B10 SSBP2 PLK1 L1CAM FGFR3 CXCL12 EEF1A2 S100A7 HILPDA OPHN1 BEX1 AURKB ALDOA SCD5 POU2AF1 FABP7 ETFB CCNB1 TYRP1 HACL2 GRIA2 BMP4 CLCA1 RGS5
TMT1A TCL1A MS4A1 PPP1R3C LIG1 ASF1B EIF5 PRKD3 MEN1 GATM SLC6A8 UGT2B17 TMEM158 NID1 LMO3 FABP1 ADH1B VPREB3 CXCL14 APLP1 NTS SDC1 DCHS1 RAPSN MYBL2
DNTT TCTN2 PACSIN2 F12 SLC26A3 LOXL2 PRUNE2 RNASEH2A GPA33 KRT20 IMPA2 HMGCS2 SPINK1 SPINK5 CDC20 MEP1A SHOX2 NPTX2 SOX11 LRP4 SLC39A14 SPARC DNASE1L3 MTA1 CCNF
BIRC5 CDCA3 GATD3 PAFAH1B3 PLP1 U2AF1 DIPK1A DHFR CRIP2 EIF5A TROAP ADH1C MAL ZMYM3 IDH2 ARNT2 TUBB2B CD79B LIN28A ESPL1 CD79A MME ADM CTSK PTCH1
APOA1 GAL ACADVL FABP6 UGT2B28 HMMR KRT1 SORBS3 COL6A1 ACOX2 CYB5A SREBF1 ICMT FADS1 HPF1 CDK11A STMN2 GUCA2A PFKL CHEK2 SMC1A TACC3 SV2A TPM2 SEPTIN9
GCG ADA ADD3 TMED9 EIF4EBP1 HACD1 OAZ2 GNG11 NELL2 EHBP1 IFRD2 CENPE LGALS4 ZNF395 FAM13A IGFBP5 CA9 HSD17B2 CSK ASPM CCP110 CLTB CDCA4 EHD2 OLFML2A
PFKM HAND1 DDR2 KIFC1 CHRNA3 IGSF3 SNX5 P3H2 BTNL8 TAF15 HMBS UGT2A3 SNRNP25 KLHDC3 PKMYT1 DAG1 TPX2 GPC3 EDNRB ATN1 DUOX2 GOT2 STX10 FASN PKM
PCK1 WNT5A DEFA5 PLSCR4 FOXM1 ADAMDEC1 GNAS RPS6KA1 PTPRZ1 A1CF PRKACA CSPG4 RHOBTB3 SOD3 MAB21L2 GPC4 NEIL3 STK32B SYNE3 GNG12 RARRES2 CD19 ABCA8 ANO3 CRLF1
CNTNAP2 SCML2 FHL1 EPHB2 ITM2C DDX41 EMP2 ASH2L RUVBL1 DGLUCY PITX1 CRP NANOG AP2M1 UBR7 ARPP19 FCMR ARL6IP1 OIP5 BMP2 XPO7 PCSK1 TECR MAGEA3 SMARCA1
C1R ATP10B PLPBP SLC25A20 PCOLCE MYH7B PLA2G2D SST TSPAN4 PON3 SI GTSE1 MAT2B GNB1 COQ8A TYRO3 CIAO3 BCKDHA PRMT2 CLCA4 POLR2E TWIST1 ZG16 POU4F1 DCT

Decreased expression (249):
TACSTD2, LSM5, CSTA, ALOX5AP, RGCC, TNFSF10, IFI27, KRT19, APOD, HSPA1A, TCN1, S100P, FCER1G, CYP4B1, S100A11, SLC6A14, CXCL8, MMP7, CCL20, MSMB, KCTD12, MUC16, GABRP, EPCAM, KRT23,
SH3YL1, ANXA3, NFATC3, COG7, ENC1, RARRES1, CITED2, ANXA1, TYROBP, CCN2, ITGAM, H2BC5, DEFB1, PTGER4, CXCL1, GALNT3, BIK, CSRP3, IFI44L, ARL4A, LCN2, LAMC2, LTF, SERPINB2, CD55,
C1QB, IFI6, KRT7, NFIB, VAMP8, MS4A4A, WASL, TIMM22, SMURF2, NUPR1, JMJD1C, NEU1, RIN2, ATXN1, VTCN1, TARP, RNF19B, CXCL2, PLAAT3, MNAT1, SLC44A4, TRIM29, ADRB2, SERPINF1, OAT,
RGS10, CFD, CD93, STXBP2, SLPI, GLUL, SLC39A6, CFB, INPP4B, H2AC8, G0S2, LTBP2, DLG5, AZU1, WFDC2, ZKSCAN1, SFRP4, KLHL24, SLC24A3, FRMD4B, AREG, FXYD3, SPATS2L, CDC42SE1, PLAU,
GREB1, S100A9, LOXL1, PROM1, FOSB, RGS2, CPM, CCDC6, CPD, SLC31A2, PMAIP1, KLK11, SIK1, ZCCHC2, CTSH, GADD45A, TSPAN1, NCALD, INAVA, SLC34A2, CYP1B1, MUC5B, KLF6, GALC, SLC39A8,
ADO, ZBTB16, FYB1, PLAAT4, NME5, IER5, RNASE1, SRGN, RPL36, CCL5, H2BC9, BTG1, CTTN, PDGFC, ACSL1, MNDA, ZNF652, ARHGEF3, PFDN4, EGR1, NEDD9, ASNS, NCF2, NOTCH2NLA, RNASET2,
TXLNA, JAG1, TM4SF1, GNLY, SCGB1A1, CEBPA, ANO1, ABCG1, CX3CR1, AMMECR1, PIP, PRTN3, RNASE2, AQP3, ASRGL1, PSTPIP2, SLC15A2, ODC1, PTGS2, NKG7, MICB, CCL4, MICAL2, BAD, SLC30A1,
PODXL, DCLRE1C, BASP1, CHIC2, DUSP5, EGFL6, AMH, NRBF2, IFI44, KRT14, KLF4, UPK1B, UGCG, DNAJC12, IL1RN, ERMP1, SLC12A2, ISG15, HOMER1, HNMT, SGMS1, BCL2A1, PTK2B, KRT5, CMAHP,
INHBA, AMIGO2, CXCL3, CALB1, RTP4, SUSD6, MEIS1, RIGI, ACTA2, YBX3, NR2F2, CXCL11, MGP, CDKN1A, ADCY7, ARHGAP29, ZYX, NAT1, SLC38A6, PPP1R15A, MSLN, MED21, DUSP10, MX1, PNMA1,
RBM47, PPM1H, TOB2, OLA1, TIPARP, RIT1, MEX3C, HMOX1, SGPL1, CYP1A1, IL6R, KLF10, ATP8B1, KMT5B, FCGR2B, MYB, YPEL5, RNASE3, RC3H2, REL, IFT57, PDLIM4, CD163, S100A8
